Set: BC-13-GC37_0.1uM
Species: Homo sapiens
Database: Harmonizome dataset NIBR DRUG-seq U2OS MoA Box Gene Expression Profiles
Description: Dose=0.1uM, N-{[(3s,4s)-4-Benzylpyrrolidin-3-Yl]methyl}-4-Methoxy-3-(3-Methoxypropoxy)-N-(Propan-2-Yl)benzamide, Renin Inhibitors targeting REN (Novartis, 11518143)
Link: https://pubchem.ncbi.nlm.nih.gov/compound/11518143
Set type: drug perturbation
Association: gene-drug perturbation associations by differential expression of gene following drug perturbation
Measurement: gene expression by RNA-seq

Increased expression (2):
LGALS14 IL18

Decreased expression (1):
EFTUD2
